Organism: Mus musculus
Source: Enrichr library RNAseq Automatic GEO Signatures Mouse
Set type: genes differentially expressed between conditions of a GEO RNA-seq study

Up-regulated or higher (250):
9930111J21Rik1, 9930111J21Rik2, Abca1, Acod1, Acp2, Acsl1, Acsl4, Adam17, Adam8, Adar, AI607873, Anxa1, Anxa2, Atf3, Atp6-ps, Atp8b4, B3gnt2, Bcl2a1b, Bst2, C3, C3ar1, C5ar1, Calcrl, Casp4, Ccl2,
Ccl3, Ccl4, Ccl9, Cd14, Cd274, Cd40, Cd44, Cd47, Cdk6, Cdkn1a, Cflar, Clec4e, Clec5a, Clic4, Cmpk2, Cpeb4, Csf1, Ctsk, Cxcl10, Cxcl2, Cybb, Cyria, Daxx, Dcp2, Denr,
Dhx58, Dtx3l, Dusp4, Eea1, Ehd1, Eif2ak2, Ell2, Epsti1, Esd, Ext1, F13a1, Fam20c, Fcgr1, Fcgr4, Filip1l, Flnb, Flrt2, Fmnl2, Fndc3a, Gbp3, Gch1, Gm12895, Gm12896, Gpr84, Grip2,
Gsap, Gvin1, Gvin2, Gvin4, H2-T23, H3f3b, Hcar2, Hcls1, Helz2, Cpd, Hspa5, Icam1, Icosl, Ier3, Ifi203, Ifi204, Ifi211, Ifi47, Ifit1, Ifit2, Ifit3, Ifit3b, Igf1, Igsf6, Igtp,
Ikbke, Il1a, Il1b, Il1rn, Il6, Irak2, Irf1, Irf7, Irf9, Irgm1, Irgm2, Isg15, Itga5, Itgam, Itgax, Jak2, Kctd12, Klf6, Lacc1, Lair1, Lcp2, Lgals3, Lgals3bp, Lgals9, Lilrb4a,
Lilrb4b, Lrpap1, Lyz2, Malt1, Mapkapk2, Marcksl1, Mcl1, Mfap3l, Mfge8, Mpeg1, Mtmr14, Mx1, Mx2, N4bp1, Nampt, Neurl3, Nfkb2, Nfkbia, Nfkbiz, Nlrc5, Nlrp3, Nos2, Nrp2, Oas1a, Oas2,
Oas3, Oasl1, Oasl2, Parp10, Parp12, Parp14, Parp9, Peli1, Phf11d, Pik3ap1, Pik3r5, Plau, Plaur, Plek, Plekhm3, Plk2, Plod2, Plscr1, Pml, Pnp, Procr, Ptgs2, Ptprc, Ptprj, Pmp22,
Rai14, Rap1b, Rapgef2, Rbpj, Rcan1, Rhoc, Rassf4, Riok3, Rnf114, Rnf149, Rnf19b, Rnf213, RP23-402O17.1, RP24-560O24.2, Rps12, Rrbp1, Rsad2, Rtn4, Saa3, Sdc3, Sdc4, Serpinb1a, Serpine1, Slc11a2, Slc15a3,
Slc2a1, Slc2a6, Slc31a2, Slc7a11, Slc7a2, Slfn2, Slfn3, Slfn8, Slfn9, Snx10, Socs3, Sod2, Sp110, Sp140, Spata13, Spryd7, Srgn, St3gal1, Stap1, Stat1, Stat2, Susd6, Syk, Tap1, Tet2,
Tgtp2, Tlr2, Tmem132a, Tmsb4x, Tnf, Tnfaip2, Tnfaip3, Tnfrsf1b, Tnip1, Tor1aip1, Tor1aip2, Tor3a, Tpm4, Trafd1, Trex1, Txnip, Uba7, Ube2l6, Usb1, Usp18, Vcl, Zc3h12a, Zc3h12c, Zeb2, Znfx1

Down-regulated or lower (250):
Abca2, Abcc8, Abcd2, Acd, Aco2, Adgrl1, Adi1, Adpgk, Aldh18a1, Aldh2, Amz1, Arfgef2, Arhgap19, Arhgap39, Arhgap45, Arid1b, Arl4c, Asb10, Atmin, Atp1a3, Atp6v0d1, Atxn10, Aurkb, B4galt1, Bahd1,
Bend4, Bhlhe40, Bin2, Bub1b, C1qbp, Ca12, Calhm2, Card14, Cbx2, Ccnb2, Ccnf, Cdc20, Cdc25b, Cdca3, Cebpa, Cenpa, Cerk, Chd4, Chst10, Comt, Coq5, Cs, Csk, Ctc1, Ctdsp2,
Ctns, Cxcr4, Cytip, Daglb, Dele1, Depdc1b, Deptor, Dhx37, Dusp7, Eif1ad, Eif4ebp2, Emc1, Emp1, Eno1, Entpd6, Esyt1, Exosc6, Fads1, Fam168b, Fam78a, Fanca, Fasn, Fblim1, Fbxw4, Fhod1,
Frat2, Gcat, Gclc, Git1, Gle1, Gm15725, Gm28437, Gm29216, Gm8203, Gna12, Got1, Grwd1, Gstp1, Gtpbp1, H1f0, H2bc11, H2bc13, H3c13, H3c4, H3c8, H4c2, Hdac5, Hk1, Ifi30, Ifrd2,
Igfbp4, Inf2, Inpp5d, Ints1, Irf2bp2, Isg20l2, Isyna1, Jag2, Josd1, Kat7, Kbtbd11, Kif11, Klhdc3, Klrg2, Laptm5, Ldb1, Lfng, Lmnb1, Lpar5, Lrrc14b, Lrrc75a, Lyl1, Man1c1, Man2a2, Man2b1,
Lpcat4, Mboat7, Mef2c, Mfng, Mfsd6, Mif, Mknk2, Mroh1, Mrps18b, Mt1, Mtmr3, Mvb12b, Mxi1, Myl12b, Myo7a, Naa40, Nabp2, Nacc2, Nanos1, Nckap5l, Ndor1, Nectin1, Neo1, Nfatc1, Nipal3,
Noa1, Nsf, Nt5dc2, Nup210, Nup214, Nxpe3, Olfm1, Otulinl, Pald1, Paqr7, Parvg, Pcnx1, Phgdh, Pim3, Plekhm1, Plk1, Pnpla2, Polrmt, Pomt1, Prkaca, Prmt7, Psat1, Psrc1, Ptbp1, Ptgs1,
Pwwp2b, Rab3il1, Racgap1, Rasgrp3, Rassf2, Rbm38, Rcc2, Retsat, Ric1, Rmnd5a, Rnf26, Rpl28, Rpl28-ps1, Rpl35rt, Rpl8, Rps11, Rps12-ps3, Rps26, Rps28, Rps7-ps3, Rtn4rl1, Rxra, Rxrb, Sapcd2, Scap,
Selenop, Sesn1, Sh2b2, Shmt2, Sidt2, Sik1, Sin3a, Sipa1, Slc1a5, Slc25a3, Slc25a39, Slc35h1, Slc38a2, Slc52a2, Slc5a6, Slc6a17, Slc6a6, Slc7a5, Spns1, Srebf1, St6gal1, Stmn1, Tarbp1, Tbc1d16, Tbc1d4,
Tbl2, Tcam1, Tdp1, Tmem164, Tmem41a, Tomm34, Tpcn1, Tpra1, Traf3ip3, Trf, Trim28, Tsc2, Tsc22d4, Ttc7, Ttf2, Tubb4b, Uba52, Ucp2, Usp10, Usp22, Vac14, Vsir, Zdhhc6, Zfp598, Zfp704

Gene list: Lipopolysaccharide-Dependent Regulation Pu Microglial GSE134701 1
Study: GSE134701
